Organism: Homo sapiens
Source: Harmonizome dataset LINCS L1000 CMAP Chemical Perturbation Consensus Signatures
Set type: small molecule perturbation
Association: gene-small molecule associations by differential expression of gene following small molecule perturbation
Measurement: gene expression by L1000 assay

Increased expression (221):
METRN, SENP7, LGALS3, RNF170, TEAD1, SLC6A4, ETS1, TMEM100, OPN3, TNFAIP2, FJX1, HEY2, EMD, NAMPT, CDK17, WIF1, TRAPPC3, CHST2, FBXO22, CYTH3, HIF1A, ZNF768, CD46, TMEM106B, PLCB1,
SLC6A14, SEC22A, BMP5, STMN3, COG5, AVPI1, HMGCL, FDFT1, SOX18, RAB40AL, TM4SF1, PWP1, STK17A, LGSN, SEMA3A, H2AC8, PEX26, REXO5, RAB21, FIS1, PIK3C2A, FBXW4P1, ATG3, TMEM134, SPAG16,
MAFF, PDZD7, CCNJL, SLC30A9, SPCS3, GABRA2, DHRS11, IL1A, FAM149B1, FSCN2, NEU2, R3HCC1L, RHOQ, FAM131A, GNG10, SLC39A1, LBR, PPP1R37, TBX4, FBXL8, NIPSNAP2, S1PR5, WWTR1, CTNNA2, PEX3,
PACSIN3, RAB40A, NIBAN1, GNAT1, SEPTIN10, TP53TG1, ZNF785, L2HGDH, METTL9, S100A6, SMAD2, DRD2, HMGCS1, TUSC3, UQCRQ, NIT2, TAPBPL, LRIG1, CERS4, MSMO1, PLA2G4A, IGF1R, UEVLD, LYPD1, TMEM62,
PIGQ, MOCOS, TTC19, LACTB2, SLC68A1, STX18, TSKS, CD7, SMS, STEEP1, SDF2L1, MSLN, KLF3-AS1, TWF2, GOLGA6A, POT1, BMPR1A, DMAC2L, SORD, TXNRD3, BCL2L13, MVK, HADHA, ALDH1A2, LIM2,
NPAT, GPRC5B, CMAS, RHOBTB2, PRKAG1, PTP4A2, NECAB3, UTRN, SMIM14, VCX2, MPG, ALDH1A3, PDK3, ATXN2L, DHRS2, FADS1, NAAA, GNG11, P3H4, CD55, RCBTB1, TTC17, SOHLH2, UPP1, HIGD1B,
C1GALT1C1, GPATCH2L, THAP9-AS1, NEDD9, LIFR, SOAT1, CASP1, RASAL2, PTGS2, ENOPH1, EOLA2, LIMS1, DIO2, KRCC1, ACAD8, PPP1R2, LAMA1, TGFBI, UBA3, TFPI2, NUBPL, ABCB9, UGDH, AGAP1, GSTT2,
NFKB2, DDX10, TMEM165, MAP2, SRCAP, TRIO, FNBP1L, CCDC47, GPR157, ERVMER34-1, ACBD4, KCNMB4, RGS20, UQCRC2, PHLDA1, RPS6KA5, MVD, DNASE2, CES1P1, SLC49A3, CHRNA9, CRY1, RNF13, AGFG1, S1PR2,
AIFM1, CLDN16, GLRX2, TMEM50A, CDR1, SPRY1, AAGAB, KLHL22, KLHL28, CCZ1B, SCRN3, LEF1, PLA2G12A, ARHGAP29, PEG10, SCNN1A, QPCTL, TAP2, USP32, DNAJC12, GNGT1

Decreased expression (262):
BAZ1B, PRTN3, ZNF335, TYW1, IRAG2, HPX, ZNF574, MYBL2, MAP1A, ILF3, CD74, GNAO1, PRRC2B, GYS1, RUSC2, PRCC, TSC1, SCUBE3, DSCR4, CD27, TESK1, PTPN7, ZNF384, PPP6R3, SAA4,
BHMT, PMPCA, VSNL1, CNN2, RAPGEFL1, OR7A5, PZP, CPSF7, CDC25A, RGS13, ART1, CDK14, XKR8, MAT1A, NIPAL2, HIGD2A, CCT3, WAS, SATB1, TG, EIF3K, GPI, CDKN1A, PCF11, PSRC1,
RBM25, GPSM3, DHX35, VPS52, WDR55, NUCLEOLIN, PKMYT1, ACKR5, UBE2Q1, CHST4, STMN2, RAF1, PAK4, TBC1D2B, TBC1D13, CFHR2, TLN2, HIVEP3, TOMM40, ZNF215, F5, HNRNPUL1, SLC17A9, VAV1, CLTA,
HAUS5, MLEC, RPS28, GSE1, FOXH1, KMT2B, LIG1, GREM1, NTSR1, CLEC4M, KCNN1, EDA2R, SNHG14, ESPL1, SON, FKBP4, CA2, PRAMEF10, MKI67, DENND1C, FCHSD2, SCNM1, SUPT5H, CYP1A2, SV2A,
ZNF16, ILRUN, SIRT7, ARID5A, CYP4F12, FOCAD, DENND4B, ZNF107, CLSTN1, HOXC11, GPR75, MAPKAPK3, PIP4K2B, DAXX, RPL14, IL1RAPL2, SERPINB10, PRPF8, LOX, BAG6, CD19, ACSM5, RAB6B, HUWE1, GLI3,
PSMC4, RAB15, ASCL3, GFUS, SMG5, USF2, FANCA, TTC3, NPLOC4, ZNF408, NCSTN, SCMH1, AQP1, CLASP1, UBE2C, CTSG, MIER2, NCOA3, CDK12, A1CF, NUDT3, HNRNPL, CYP2E1, MASP2, MED12,
GRIK5, MAK16, HTRA1, AUP1, TAF4, AZU1, BST1, MBL2, PRB4, HSPB1, SLC36A1, NKRF, ACIN1, USP11, TAT, SH3GL1, TCP1, TERF2, KAT2A, HCFC1, UFC1, APOC2, CEACAM4, GSTM1, PSME3,
USH1C, ITIH2, PSMB5, NSUN5, MUC6, TLN1, CLK3, QRICH1, CSK, DDX41, RELA, ALDH1L1, KMT2A, C8A, CPSF4, RAB3IL1, PAX5, TROAP, DPYS, FAM193B, ADRM1, MRPS27, ZC3H3, INA, CCT8,
MLX, SLC43A1, TTPA, APCS, TAGLN3, MRPL4, ERN2, ATF7IP, VAC14, DNM1, PATZ1, PPFIA1, SHFL, RPS11, APOA2, CPSF1, SIDT1, LINC00652, ARHGEF38, ATP2B2, FGF7, RBM14, SLC35D1, ASB8, MYBPC3,
SRRT, RNASE2, DLG3, SSBP3, ADH1A, ANXA10, PBX3, GRM2, C9, ARSL, DMAC2, KRT24, SRPK3, CACNB1, SMU1, ELANE, UNC119B, NUP62, CXXC1, ZBTB40, AKAP9, MILR1, DCTN1, ASGR2, TREML2,
ORC1, GFI1, STAG3, GRK6, TRIM28, PRKCD, DALRD3, CYP4F3, CYP26A1, NISCH, MZF1, GJB4

Set: BRD-K85051145
